Corepressor Ncor1 Changed Cardiomyocytes GSE134923 1
Mus musculus, Enrichr library RNAseq Automatic GEO Signatures Mouse

Study: GSE134923
Set type: genes differentially expressed between conditions of a GEO RNA-seq study

Up-regulated or higher (250):
Angptl2, Igfbp5, Nfil3, Pltp, Exoc3l2, Plvap, Tspan9, Letm1, Irs1, Rtn4r, Dusp8, Dbn1, Mmp2, Klf2, Dkk3, Tgfbi, Aoc3, Ltbp4, Col4a4, Haus8, Ssc5d, Gpr4, Capn2, C1qtnf1, Cd93,
Svep1, Nrp2, Palm, Kdr, Arhgdia, Laptm5, Ucp2, Rapgef1, Ralgds, Fmnl3, Syt12, Il10ra, Ier2, Acta1, Kctd17, Cebpb, Fads1, Esam, Hspb6, Ece1, Rrp12, Lama4, Papln, Epb41l1, Cd74,
Metrn, Fbln2, Dchs1, Shisa4, Lasp1, Gck, Myl12a, Atp10d, Tgfb1i1, Ubc, Hmcn2, Ptgis, Synpo, Actb, Vat1, Ephb4, Elk3, Capg, Tmem88, Ehd2, Sez6l2, P2ry2, Icam1, Mpdz, Ahnak2,
Hes1, Jag1, Fstl1, Gltp, Sdc3, Naglu, Adam15, Trf, Cpe, Slc44a2, Actn4, Tshz2, Tbl1xr1, Itga9, Tln1, Ap2a1, Rgs3, Ccnd1, Sparc, Myo1d, Irf2bpl, Nr1d1, Loxl1, Rbpj-ps3, App,
Ift122, Nhsl3, Spry4, Myh9, P2ry6, Scd2, Hic1, Ramp3, Asap2, Scarb1, Nos3, Adamts2, Mfge8, Scn1b, Flnc, Pfkp, Wfs1, Fbln5, Plekhm1, Igfbp6, Abat, Nos2, Arhgap31, Eng, Thbd,
Col3a1, Ldlr, Vash1, Rarg, Ctsz, Olfml3, Mfap4, Col15a1, Fibin, Nppa, Cxcl12, Pdk4, Dhcr24, Meox1, Fgd5, Osgin1, Grk5, Arsa, Mt2, Hspg2, 3425401B19Rik, Col8a1, Chst15, Rps6ka2, Septin9,
Csrp1, Stat3, Ucp3, Cavin1, Pdk3, Atp6v0e2, Tjp2, Scara3, Cygb, Cspg4, Tbx15, Ehd4, Col6a2, Casq1, Tie1, Col4a2, Endod1, Spred2, Col5a1, Hr, Aplnr, Gprc5c, Mxra7, Fn1, Col1a2,
Tmem86a, Col4a1, Chac1, Mgll, Sod3, Impdh1, Pakap, Nrap, Fgfr1, Acta2, Dll4, Ip6k3, Bgn, Itga11, Col18a1, Unc5b, Ets1, Dync1h1, Ddah1, Col6a3, 2310022A10Rik, Uck2, Tgfb3, Fscn1, Scd1,
Sema3f, Slc35e4, Sema6a, Ptger1, Ccn1, Tmem43, Cotl1, Dock1, C1qtnf5, Stab1, Sorbs3, Map1a, Junb, Jun, Tagln2, Mmrn2, Dusp3, Emp1, Cmklr1, Ier5, Flt4, Slc25a25, Pi16, Pde7b, Dop1b,
Smad6, Elmo1, Sec16a, Fam120a, Adamts8, Adap1, Slc12a4, Fam171a1, Loxl2, Nptxr, Pgam1, Mybpc2, Trarg1, Htra4, Dusp1, Cilp, Nherf2, Prex1, Podxl, Zyx, Amot, Plekho2, Nudt18, Ppp1r13b, Cd34

Down-regulated or lower (250):
Psme1, Pde1c, Lrrc39, Pirt, Pigp, Lsm7, Mfsd8, Stk39, Grm1, Bex1, Nrg4, Phf24, Pdk1, Acaa2, Abracl, Rabac1, Cebpzos, Tuba1c, Nsmaf, Cntn5, Hsd17b10, Ctnnal1, Klhl13, Hadha, Hmgn2,
Abhd18, A530016L24Rik, Fmc1, Flvcr2, Nqo2, Pde4d, Idh2, Rps12-ps3, Sltm, Sorcs2, Hspa12a, 2510002D24Rik, Gm13323, Stom, Hypk, Gpr22, Ndufb2, Fbp2, Zfp24, Il17f, Cyp4f16, Plekha5, Il10rb, Efnb3, Reep1,
Heatr5b, Dctpp1, Micu2, Hsdl2, Cpeb3, Ank1, Aldh9a1, Tmod4, Rps21, Doc2g, Myzap, Rorc, Cav3, Hopx, Antxr2, Mpv17, Gm20458, Tmem256, Dnaaf3, Uqcc5, Ttc3, Rdm1, Vamp8, Angpt1, Lrrc15,
Mef2a, Dctn6, Arhgap9, Cabcoco1, Cdc14b, Tmeff1, Taf1a, Ephx2, C9orf72, Gm4045, Ano10, Appl2, Timcc, Sdhb, Anapc13, Polr2i, Mrpl27, Mtr, Rhd, Slc36a2, Scgb1c1, Gbp6, Hmgcs2, Entpd5, Snrpd2,
Myom2, Kcnv2, Scd4, Lgals4, Tnnt2, Cdh20, Cenpf, Polr1e, Grhl2, Ldhb, Sub1, Tmem245, Sord, Dpcd, Ttll1, Mrps28, Akr1b1, Snai3, Afmid, Mov10l1, Igbp1, Tbc1d31, Yipf7, Pdcd5, Ptgds,
Tac1, Krabd3, Lamb3, Gnmt, Txlnb, Ndufb10, H2bc21, Psme2, Cox8b, mt-Nd3, Hsp90b1, Gm10297, Fah, Schip1, Slc7a1, Acot1, Dnajc8, Or2y7, Nsmce1, Mapkapk5, Dcun1d2, Abca12, Fabp3, Fgf16, Cdkl1,
Ahrr, Tmem150c, Plxnb3, Gm8113, Pts, Grk3, Gal3st2c, Sec23a, Mrpl52, Prepl, Gnb3, Carnmt1, Tfpi, Kcna4, Slc22a3, Ift20, Ndufaf8, Gja1, Lclat1, Clcn1, Klhdc1, Atp8a1, Tango2, Acadm, Senp8,
Prkag2, Zfp968-ps, Rgs7bp, Mtus2, Tmem47, Skap1, Nme3, Rimbp2, Tmed1, Ccdc141, Cryba4, Adhfe1, Rbfox1, Decr1, Polr2f, Naa35, Kcnj5, Tceal1, Ech1, Lama5, Cacna1s, Ybx2, Phpt1, Ncor1, Creg1,
Oat, Myh7b, Abca4, Plekhh1, Hnrnph3, Atg16l2, Lad1, Gsg1l, Echdc2, Apobec2, Sec31b, Agtr1a, Plscr5, Fuca2, Nampt, Gcat, Ripor2, Hdac9, Cdkl5, Muc4, Prlr, Strip2, Copz2, Bhlhb9, Acp6,
Cd63, Tlcd4, Gm10644, Smim20, Atp5f1e, Ift81, Hemk2, Asb14, Gtf2e1, Eci2, Cep128, Strit1, Nadk2, Tmem164, Armc2, Kyat3, Atp5me, Rsph3b, Sccpdh, Apbb1, Gca, Gstt1, Josd2, Rabgap1l, Atp5if1
